# NEFL

Organism: Homo sapiens
Source: CM4AI KOLF21J CRISPRi Gene Perturbation Atlas, Harmonizome

Up-regulated genes (356):
TSHB, SIGLEC7, RPGR, C4orf51, RSPH14, STX11, MISP3, DGCR8, CIMIP3, DSCAM, HLA-DQA1, FOXK2, DRD2, PSMA5, SAPCD1, TRPM8, MPIG6B, JUP, DNAH11, PRRT4, DISP3, ZNF230, MTHFD2L, PRH2, AKAP19,
PRPF8, CACNG2, RNASE1, SON, SLC10A5, INTS11, CAVIN1, LOC124904542, LRRC37A2, TIMM17B, SALL4, R3HCC1, OCA2, RBM39, CXCL17, ERVV-2, SNX31, RGPD6, ADCY4, GPR55, UHRF1, FRMPD2, TMEM150B, LGR6, MYH3,
LORICRIN, REC114, KCNS1, ATP5MGL, PEBP4, SIGLEC11, FZD1, NTRK1, ROBO1, INSL6, NEURL1B, LGALS4, MEFV, EXOC4, RIT2, CCDC159, TAS2R30, CFHR3, CRLF1, SLIT2, LY6L, MYOM3, MGAM2, SPATS1, CYP3A4,
CLEC4E, PTCHD4, TOR4A, TLR2, GNA11, LAMTOR1, LRRC63, IRX1, SERPING1, UFSP1, CSRNP1, ANKLE2, LRTM2, JADE1, PLA1A, TKT, BTG4, CATSPER4, ABI3BP, OR1N2, SMPD3, CHRNA5, INAFM1, SLC2A2, H3C4,
FOXR1, SNRNP70, EBF1, CYP2U1, LGALS9, FOSL2, UPK3B, ZNF320, ARMCX5-GPRASP2, EFHB, LOC114841035, PTPN2, ZNF470, GATA4, ZNF750, ITGBL1, IFIT1, LHFPL1, POU6F1, RGPD3, OR2A25, C11orf42, GCOM1, ARG1, DNAJC5G,
SEMA3G, KLF4, MON1A, PTPN22, MAP3K7CL, PCSK1, HTR7, PTGER1, FAM163A, RHBDF2, PRDM2, MSX1, THOC6, ZNF540, RSPO2, NBEA, ZNF17, NCAPH, DNAH5, GTF2H3, SP100, OPTC, ECT2L, GPRC5A, CD163L1,
ITGB7, SCNN1B, ZNF492, PHETA1, IL5RA, PRMT2IP, OR2T8, PLXDC1, TTC22, TPRN, RRP1B, RNF113B, SPDYE16, TBX6, GPM6B, SNX1, HIGD1C, UST, SAMD4B, HRK, IFT140, OR2A12, TEX11, SFN, CMPK2,
FUT6, RTL9, TMEM14B, CCDC110, CNOT4, ADAMTS3, CD7, RAB43, KIF5B, GOLGA8O, GOLGA8A, CCDC175, CDA, C2orf66, C1QTNF9, NAE1, HS6ST3, KCNJ10, SERP2, PLCZ1, ADGRG4, BEST4, CLIC2, ZSCAN22, EFTUD2,
PITHD1, TMPRSS11A, ZDHHC11B, SLC35F5, SLC7A11, ORM2, ASIC4, GTF2E2, OR14A16, OXCT2, CCDC154, CALR3, RGPD1, SPNS2, NPLOC4, ZC3H11C, ESR1, SLCO1C1, SSMEM1, ATXN10, MMEL1, SPDYC, IL17D, KCNK4, RFC1,
GRXCR2, CDH19, TEX19, LARGE1, FERMT3, MTO1, PER3, GDNF, SERPINA10, AURKAIP1, DDX47, GJA4, SYNGR2, MIA, OR2A1, PRKAA2, OR52E4, GNRHR, NSMCE4A, SYT13, CFAP221, FGF6, SGSM1, MB, BHLHE40,
KIF1C, MYOT, SLC16A6, HAX1, HS2ST1, ZAN, CTU2, PARP10, DOCK10, COPZ2, TMEM253, LGR5, DLX4, CDC42EP1, PALM, ERGIC1, FAM221B, PCDHA4, MOK, WLS, DDX50, CCDC170, NOXRED1, MYO1B, DOP1A,
RBPMS, TRPM1, GNS, PAGE4, REN, SFTA2, R3HDML, CHN2, ALLC, FMO2, ADM2, LIMD1, WDR64, VAT1L, MEIKIN, ARR3, TAS2R46, PWWP3B, CCNP, FAM162B, NOP56, FAT2, CDKN1A, C6orf58, ZBTB20,
HPGD, UBE2QL1, TP53INP2, CYGB, LRRC38, CFAP100, TLK1, CFAP52, DRP2, NT5E, B9D2, ADNP, ITIH2, SLC10A3, SLC19A3, PRICKLE3, BCL11A, VWA5B2, HPN, CCDC178, TCOF1, ABCB1, MNX1, ANGPTL7, OR2A14,
NECAB2, SLC5A10, STMN3, TEC, SLC9A2, MUSK, CCAR1, ZNF319, CLIC5, FAIM2, MACROD1, SERPINA6, USP28, LMO2, PLP1, SLC44A5, REEP6, CC2D2B, RS1, HTR3E, NCBP2L, CD200R1, ANO10, ROPN1L, TSACC,
NPPC, PABPC1L2A, FLYWCH2, GALR3, RHBDD2, PCDHB10
